PU-H71
Homo sapiens, Enrichr library LINCS L1000 Chem Pert Consensus Sigs

Set type: genes differentially expressed after treatment with a drug or compound
Resource: https://maayanlab.cloud/sigcom-lincs/#/Download

Up-regulated or higher (240):
KRT18, IL2RB, BEX1, SERPINH1, ELOVL5, OSER1, MLLT11, GDI2, PON3, CD2, CCT2, UBB, TSPYL5, SKP2, NUDT9, HSPB8, LXN, AURKA, HMGCS1, AFF1, ACSL3, TCAF1, COG7, ALOX15B, CKS2,
CANX, HSPA4L, NUCB2, HSP90AB1, ATP6V1D, HSPH1, HSPA6, DNAJB9, EIF4B, HOXB2, SF1, JMJD6, DDIT3, ANKMY2, KIF5B, ALCAM, SCUBE2, YPEL5, FLRT3, NUMA1, PTPRN2, PDHX, AHSA1, BCHE, C1QA,
GZMA, AKAP9, GCLM, SLC2A3, COX7A2L, MRPL49, CNPY3, RSL1D1, FOXA1, GTF3C3, ATP9A, SPR, ZFC3H1, SLC2A10, GLO1, FMOD, MME, PTGIS, RBM39, COL2A1, BRD8, SLIT2, MBOAT7, FAM111A, EIF3F,
COBLL1, CEP55, ME1, DNAJA1, CCT4, PRKD2, YME1L1, SLC15A2, TCEAL9, PSMD1, HPGD, SARAF, NEFH, CKAP5, HSPA5, CHORDC1, MAOB, ATG14, COL21A1, GOLGB1, P4HA2, UPK1B, PTOV1, HSP90B1, DNAJB4,
ECHDC2, TBL1XR1, BBX, ADGRG6, OLFML3, PDZD8, CGA, TMEM97, NR2F2, STK26, USP47, NPIPA1, SLC27A2, MAN2A1, TDO2, RBMX, ASCL1, LDHB, SRSF5, AKR1C1, PDCD4, GZMK, SPAG16, DLG5, DNAJB1,
COL4A5, LANCL1, ABCC4, PTGES3, DKK1, STIP1, ASPM, CCNB2, TRIP6, SFPQ, AKR1C2, HMOX1, ABHD4, PTGER4, NPM1, SIX2, LBH, LRPPRC, PCDH9, PSMC2, NEK7, HERPUD1, CSRP1, COL4A6, HSPD1,
FGA, COPB1, MAGEH1, GNAL, NOTCH2NLA, SELENOP, ABAT, AKR1C3, PLOD2, RTCA, STK24, FXR1, CYP4F3, KLHDC10, GPC3, LAMP5, ST13, BAG3, TARP, CES1, GSTA1, CCDC28A, IDI1, CRYZ, CLNS1A,
BAG2, DAB2, THUMPD1, GREB1, HSPA8, CCND2, NME4, PAGE4, SEL1L, IFNG, SCGB1D2, HTATIP2, NXF1, NOP53, PARK7, SNRPE, CXCL13, SC5D, SRGN, FAM114A1, HSPE1, FASN, TCP1, MRPL18, SOD1,
PPP1R3C, CACYBP, FKBP11, PLA1A, ATP5MC2, CALU, BEX3, RPN2, ERGIC3, SLC16A4, HSP90AA1, CCNG1, RARRES1, CREB3L2, QPRT, ADGRG2, ASXL2, STEAP1, PDE4DIP, PCLAF, COBL, FSTL1, HIBCH, HSPB1, COL5A2,
HSPA1A, PIR, RCN1, CD99, OSBPL9, WFS1, DLGAP5, WASL, RGS2, XCL1, PSMD14, MSMB, DLK1, CAP2, GTPBP8

Down-regulated or lower (247):
NOAZFP, STUB1, S100B, AHR, FABP4, PLAT, ADO, CLTB, FTSJ1, PRSS21, PNP, OAS3, KRCC1, MAB21L2, FSCN1, AK4, CCDC85B, CA12, RCAN1, CFD, MEOX2, LSM7, SPRY4, ATF3, CYP1A1,
TMOD1, F3, THEMIS2, APOLD1, CARD10, UPP1, GAP43, AREG, FABP5, NIP7, F2RL1, TP53I3, EPS8, ADM, TLR2, SLC39A4, ICAM1, SCNN1A, GPM6A, ALOX5, JUN, GREM1, BMP2, TFF3, PLAU,
EMP1, ABCC3, MX1, EPB41L4B, CEP170, FOSL1, NCF2, TNFAIP6, NMU, SDC4, FOSB, CCN1, DPYSL3, NLGN4X, LGALS3, CSTA, S100A9, SRD5A1, IFI30, POLR2I, SCO2, ZBTB18, TUBB2A, RRS1, EREG,
TGFA, MMD, GPRC5A, CYTH1, LPL, LAMC2, ACADM, IL1RAP, CRIP1, RPS6KA1, IFITM1, IL13RA2, TRIP10, LIF, ADORA2B, MALL, IER3, RELB, FEZ1, HES1, PRKAR2B, ETS2, PHLDA1, ANKRD28, ITGA6,
MFHAS1, CNIH3, CNR1, SOX9, IFI44L, NREP, TNFAIP2, CD9, TSPAN7, PDK4, E2F5, NRN1, PYGB, KLF6, RFTN1, DPM3, SFN, JAG1, MCL1, PRR7, SLC20A1, THBS1, SERPINB9, TIPARP, CDCP1,
SRPX, CHSY1, VCAN, SERPINE1, TUBB2B, ADAMTS1, NFKBIA, NETO2, THBD, TMEM158, SERPINA1, GPX3, MARCKSL1, TCN1, ELK3, CCND1, LY75, CXCL3, MGLL, LMNA, PITPNC1, DUSP5, SLC16A6, BIRC3, L1CAM,
PHLDA2, SLCO4A1, PLAUR, ANKRD10, ZFP36, ETHE1, GAS7, ELF3, DUSP7, KLF10, AHNAK2, NT5E, MMP19, PFKFB3, SHB, GADD45A, PXMP2, CHST2, PNMA2, TKTL1, SPATA2L, VEGFA, EXOSC4, NFE2L3, BHLHE40,
PMEPA1, GALE, HMGA2, SYNGR3, ADIPOQ, SATB2, TXNL4A, EGR3, TNFAIP3, EGR1, PTGS2, PTPN12, EHBP1, CKB, OXLD1, MMP7, DNM3, CCL2, SERPINB5, SPRY2, CRYBG1, TSPAN4, PODXL, CXCL14, DLX2,
ARHGEF40, DUSP4, COL9A3, FAM216A, RETSAT, DUSP6, CXCL1, CCNE2, TM4SF1, MX2, ID2, DEPTOR, SFRP1, S100A2, MYC, BIK, CRIP2, CCL20, CYBA, EPHA2, ZNF593, TNFRSF12A, SPRR1B, ATXN1, P2RX5,
PTX3, ISG15, RGS13, POLR2L, IGFBP2, TNC, ID1, SLC31A2, CD320, SERPINE2, KLF4, TAGLN2, PRSS3, TNIP1, PPP1R14B, VSNL1, APLP2, LEFTY1, SLC39A8, SLC26A2, RAPGEF5, CXCL2
